Gene list: CPC008 HT29 6H-tl hras27 brd-k15166186-10.0
Species: Homo sapiens
Database: Enrichr library LINCS L1000 Chem Pert
Set type: genes differentially expressed after treatment with a drug or compound
Resource: https://clue.io/

Up-regulated or higher (14):
FMO5 ATP7A PCK2 ACTC1 ARL6IP4 ATP5PO GYG2 EP400 CASP6 RGS5 MNAT1 ARHGAP28 DHRS12 SOX11

Down-regulated or lower (14):
ABCD3, ARID4B, ATP1B1, AURKA, COL4A3, DCAF11, DKK3, IMPDH1, ITGA2, KDM3A, MAPRE3, MGRN1, PNMA2, RRAGA
